# Characterization Protac Directed Brafv600E GSE148500 6

Organism: Homo sapiens
Source: Enrichr library RNAseq Automatic GEO Signatures Human
Set type: genes differentially expressed between conditions of a GEO RNA-seq study

Up-regulated or higher (250):
ABAT, ABCB4, ABCB9, ABCC2, ACSL1, ADAMTS15, ADAMTSL4, ADD3, AHCYL2, AHNAK2, AIF1L, AKAP6, ALCAM, ALDH3B1, AMBN, ANK3, AQP3, ARHGAP26, ARHGEF10L, ARHGEF37, ARMC9, ATF3, ATL1, ATP2B4, AZGP1,
BEST1, BMF, BSCL2, C1orf198, CABLES1, CADM1, CAPN3, CAPS, CCN3, CCN5, CD36, CD68, CD99L2, CDKL5, CDKN2C, CERS4, CERT1, CHST3, CNTN1, COL11A2, COL14A1, COL16A1, COL4A5, COL5A2, COL5A3,
COL9A2, CPS1, CUBN, CYP1B1, DCT, DDR1, DEPP1, DGLUCY, DKK3, DLEU7, DNAJB2, DUSP22, DYSF, EEIG1, ENDOD1, ENTREP2, ETS1, FAM78B, FAXDC2, FBN1, FGF1, FGFBP2, FHDC1, FLRT1, FOS,
FOSL2, FOXD3, FREM2, GDF11, GJA3, GLIS3, GPC6, GPNMB, GRAMD2B, GRIK2, GRM8, GTF2IRD2B, H2AC6, H2BC21, H4C15, HCFC1R1, HHAT, HS6ST3, IGFBP5, IL11RA, IL16, INTS4P2, IRF9, ITGA4, JUN,
KAT2B, KCNJ10, KDR, KIF13A, KLF13, KLHL3, KRT6B, LAMA2, LARGE1, LCTL, LGALS3, LGR4, LMTK1, LRRC15, LSAMP, LYPD1, LYST, MAF, MAGI2, MAP1A, MAP1B, MAP1LC3C, MCC, MDGA1, MEF2C,
MGAM2, MGP, MICAL2, MINDY1, MMP15, MMP19, MOXD1, MR1, MTHFR, MTUS1, MVP, MXD4, MYLK, MYRF, NAV2, NCALD, NDRG2, NFASC, NFIL3, NR2F1, NREP, NTNG2, OLFML2A, ORAI3, OVOS2P,
P2RX7, PBXIP1, PCDH10, PCDH20, PCDH7, PCSK2, PCSK6, PDE1C, PDE5A, PDZRN3, PHACTR1, PLK2, PLP1, PLPP3, PLXNB3, PMEPA1, PMP22, PODXL, PPP2R2B, PRELP, PRKD1, PRUNE2, PTPRK, PTPRZ1, PYGL,
RAB26, RAB3B, RASA4, RHOBTB3, RHOU, RNF144A, RNF150, ROBO2, ROM1, RP11-206P5.2, RP11-295K3.1, RUNX2, SASH1, SCUBE3, SEMA3C, SEMA6A, SERINC5, SERPINF1, SESN3, SHISA4, SIDT2, SIPA1L2, SLC12A8, SLC16A4, SLC17A5,
SLC23A2, SLC25A42, SLC7A8, SLFN5, SORBS1, SORBS2, SORT1, SOX2, SOX4, SPOCK1, SPP1, SPTBN5, ST6GALNAC2, STARD13, STON1, SULF1, SV2C, SYNC, SYT11, TENM3, TGDS, TGFBI, THNSL2, TLCD2, TLN2,
TMCC2, TMCC3, TMEM178B, TMEM198B, TMPRSS5, TMTC2, TP53I3, TP53INP1, TP53INP2, TRAK1, TRIM9, TRPM3, TRPM8, TSC22D1, TSHZ1, TSPAN15, TTLL3, TUBA1A, TXNIP, UST, VGLL4, WIPF3, ZEB2, ZNF536, ZNF608

Down-regulated or lower (250):
KIFC1, NUP160, DKC1, SLC38A1, KNTC1, AURKA, ANO1, ADAM19, HASPIN, IER3, CEMIP2, GNE, FANCD2, CACYBP, MANSC1, ASNS, COTL1, DDIAS, TBC1D4, RRM2, RAD51, LRP8, LRATD2, EXOSC2, KIF2C,
MTHFD1L, ATAD2, ETV4, ACTN1, AEN, LDLR, EXO1, POLD3, PDZD2, SLC43A3, CDC25A, ASF1B, MYBL2, PKP4, SLC1A5, LYAR, E2F2, PXYLP1, NUP205, AURKB, NT5E, SLC1A1, IVNS1ABP, CLSPN, SPRED2,
CEP55, SPAG5, MEX3A, RND3, GART, PLAT, EYA1, MCM5, TICRR, ERRFI1, PCNA, RFC2, TYMS, TLE4, NCAPG2, IFNGR2, SHROOM3, POLA2, HIVEP3, DUSP6, CSGALNACT1, CDCA8, NOLC1, BRI3BP, CTPS1,
FST, IGSF3, DSN1, KIF23, RAN, MCM4, TINAGL1, CDCA5, RACGAP1, MSH6, TMX4, ARNT2, CORO2B, PRIM1, MCM6, ORC1, RMI2, E2F1, BRCA1, LPL, MRTO4, MCM7, WDR3, SNRPB2, TNFRSF10A,
PRPF4, FANCI, TBL1X, LIF, POLE, PLK1, SPATS2L, FIRRM, POU3F2, FARSB, ITGB5, AKAP12, TLR4, MYO19, TGFA, MCMBP, EGR1, TIMP3, ESPL1, POLQ, SPRY2, THRB, RCC1, PHLDA1, ALDH1A3,
LOXL4, SLC7A1, MTHFD2, GEMIN5, CCND1, SFRP1, WDR76, KCTD15, TRIB2, FGFRL1, BAG3, KCNN4, HSPA8, CTHRC1, MELK, FZD1, LEF1, CCN1, GINS4, PAICS, CKS1B, CDCP1, ZFP36L2, FRMD4A, KIF21B,
SLFN11, CDK2, BAIAP2L1, ETV5, EBNA1BP2, SLC29A1, BUB1, KIF22, ITGB3, TCOF1, NQO1, SYTL5, TOP2A, SH3TC2, URB2, KIAA0040, HMGA2, ITGA6, CHAF1A, SLCO4A1, SPC24, MCM3, MCM10, CDCA3, TUBB,
GNG4, WIPF1, DPYSL5, PHC2, RAD54L, DIAPH3, WDR62, CCNB1, NPAS2, TFAP2B, SH2B3, GARS1, SHROOM2, TRIP13, IGFBP3, SDC3, DTL, CEMIP, KPNA2, LMNB1, SHCBP1, CDC45, SKA3, HJURP, NCAPD3,
POLR1B, PHF19, PRC1, RFWD3, SLC2A3, KIF18B, TNFRSF21, UHRF1, ERCC6L, ZWINT, TRNP1, STIL, DDX11, NCAPG, PFKFB3, GPRC5A, IL13RA2, FOSL1, RNF157, UBE2C, SERPINE2, SACK1D, PPRC1, FARP1, UBASH3B,
NIBAN2, NRCAM, INPP5F, GPRIN1, SIRPB1, DUSP4, KNSTRN, NCAPH, SPRY4, CCNA2, TUBA1B, NME1, GINS2, KIF4A, EPHA2, SLC20A1, SSH1, TM4SF1, ABHD17C, FKBP4, RANBP1, MCM2, TACC3, VAT1L, KIF15

Study: GSE148500
